# RTBDN

Organism: Homo sapiens
Source: CM4AI KOLF21J CRISPRi Gene Perturbation Atlas, Harmonizome

Up-regulated genes (240):
CD226, SF3B1, EPHA5, MARCOL, CMPK2, NUP188, FOXP2, PRR14L, B3GNT3, RBBP8NL, PEX12, HCN4, NXPH4, ZNF221, CYYR1, RGS11, LTA4H, CCDC86, MTBP, WFDC8, MAMLD1, SLC22A31, SPX, PRND, MSLN,
SNAI3, LDHC, ETV2, ADH6, UCN, GPBAR1, CMC2, FMO5, RNF112, C6orf58, SPHKAP, DGCR8, PAX7, PHOX2A, HPX, MMP24, LPAR2, TOPAZ1, ACTL6A, SPINK1, CENPC, OR6C75, LRRK2, STRIT1, MOG,
POTEI, USP37, INCA1, CD53, PCDHGB4, GALNT4, CCDC198, OR9Q1, ACHE, DLEC1, HRH4, PRPH2, HADHA, MROH8, FBXO6, FXYD2, CDC37, FAM81B, RALGAPA2, ANKRD11, MOB3C, PCED1B, SPMAP2, KLK12, SCMH1,
ANKRD13C, SOX2, TNFRSF11B, PABPC1, ATP2B3, ZNF746, UCP1, NIPAL4, BIN2, COL11A2, CYP2C19, ODAD3, DDTL, PSTPIP1, ITGAX, BRINP2, GBP3, MLIP, IL12RB1, S100A2, TMEM267, ADGRF1, GARIN1A, CLEC5A, EIF4E1B,
TEX52, CA7, EIF5AL1, H2BC3, CELF2, PRSS21, GHRH, CXCL1, IL22RA1, CLEC4D, POLR2J2, CYP27B1, KCNE4, CELF6, SMARCC1, SAMD15, HSD17B13, TMEM131, CCDC102A, POMC, ZNF750, PROC, OR56B1, OVOL1, MUCL1,
IRAG2, PLK5, FADD, RERGL, BARX2, ARID4A, OR6P1, IL4I1, VSIR, IRX1, OR52A5, ZBED6, ADAM20, CCDC87, VXN, PENK, TMEM86A, H1-0, TTLL13, SULT2B1, PLPPR2, RNF122, CAPN14, ZNF622, PARP15,
NLRP1, PCDHA1, ITIH2, GAD1, STX18, HSF5, ALDH1A2, PTPRB, METAP2, KRT12, MROH6, TRPM1, MAF1, PDE6C, ACRBP, ACTL8, PCDHB9, NAT16, ELOVL4, ATXN1L, TTI1, CEBPA, GCKR, DMRTA2, ZNF222,
HCRT, POSTN, RAI2, RSPH4A, DRC11L, COX7A1, SCN10A, S100A1, HLF, GDNF, SLC39A5, RTN4RL1, ANKRD53, PTPRC, MGRN1, EXO1, HHIP, S100A14, P3H2, UBE2U, EPHB3, RSAD2, GDPD4, TSLIG1, CYP2F1,
TSLP, DKK1, KCND1, DCTPP1, NPHS2, ARFGEF1, APLN, GH1, TRIM60, NR0B1, SLC5A9, RCOR1, CELA1, EMSY, NWD2, MUSK, TBC1D9B, F2, C4orf33, GPBP1, SHISA3, CPA3, TMOD1, KLK6, DTNB,
ACE2, NPBWR1, PPAT, HNF4A, ZNF124, MAP2K1, EVPL, C17orf114, CREG2, SPATC1, COL19A1, LHX2, FKBP1C, IL19, SCIMP
